A549 ENZASTAURIN 100NM 24H
Homo sapiens, Enrichr library Sciplex Drug Perturbation Signatures 2025

Set type: genes differentially expressed after treatment with a drug or compound
Resource: https://jaspar.elixir.no/

Up-regulated or higher (500):
ZMAT4, DTD1, MKI67, DNAJC5, SDHB, BCL7A, CDK19, BCAS4, PTMA, IGF2BP1, FOXJ3, EIF3A, WASHC5, ATP5F1B, TPI1, ST3GAL2, PDSS1, R3HCC1L, AARS1, RDX, GALNT14, FRK, RSRC1, FERMT1, H3-3A,
SGMS1, ARFGEF1, RBM33, SLC41A2, ZFYVE9, PRPF8, DGKZ, POMZP3, CCDC138, CCT3, IPO9, ARHGAP11B, SON, KIF16B, HARS1, METTL15, VEZT, NOP56, ATAD5, DGKD, CUL5, UXS1, VGLL4, PPP6R3, EFR3B,
TOMM20, PHF14, TAX1BP1, FLVCR1, ZNF827, MYO9A, PRKRIP1, COX8A, S100A10, DSCAML1, PYGL, TXNRD1, OSBPL9, CENPP, CCNB1, MRPL13, BRD7, PHRF1, KTN1, CTNNA1, CKAP5, FAM193A, TRIM28, HNRNPD, E2F7,
SBF2, MIMS1, PTPRM, ECHDC2, SLC35F3, HSP90AA1, PRELID2, CEP128, ADAMTS12, CPPED1, CUEDC1, PSPC1, INVS, NSA2, MIDEAS, CUX1, RPL30, CRIM1, SNRPD3, FANCA, TMBIM6, PROCR, TBCA, RACK1, NUP205,
FLNB, NUDCD3, AOPEP, PIP4K2A, SOCS6, TGFB2, ZFC3H1, HSPBP1, DHX57, XPO7, SMAD3, KRT8, ROCK2, ITGA1, BASP1, NR2C1, HSP90B1, TSR1, U2SURP, GSTO1, WDHD1, LTBP1, TICRR, EIF2AK2, PRC1,
AKR1C3, LPCAT3, RHOT1, DNM2, RPL27A, DCAF1, AHNAK, TYW1, MBD4, ZFR, CNTLN, ALDH1A1, YY1, PIP5K1A, SCARA3, TBC1D5, SPACA6, ZNF254, IGF1R, AAK1, PDIA3, STX16, VDAC1, SKI, XPO5,
CALM1, RPLP2, SMYD3, SRSF7, RBBP6, UBAP2L, ABL1, TFPI2, GRB2, WNK1, CADM2, NBAS, RERE, MIS18BP1, CCNT2, KRR1, DYNC2I1, GUSB, UQCC1, SUPT16H, CORO2A, HIPK2, CHST11, RNF168, GLYR1,
KIF5B, CNNM2, RPL8, AKAP10, UBTF, CMIP, DENND1A, FBXL2, TIMP1, ZNF75A, ALMS1, CEP350, PCNX4, LRP1B, LDHB, PBX1, ERC1, INPP4A, WWOX, TUBA1C, LRIG1, MTUS1, CORO1B, USP32, PHTF2,
PUM3, PKN2, FAM13A, RLF, BRD10, HADHB, CAMK2D, CERS4, VIM, HNF1A, GNPDA1, TMPO, SIK3, EXO1, ENAH, TTC3, MGST1, SNRPB2, VCP, UBE2O, CNOT1, CADM1, WIPF1, ITPK1, PDE7B,
VARS1, TUT7, COL5A2, METTL2B, LONP2, ARPP19, CLEC16A, SH2D4A, GALNT18, CDK5RAP2, TTLL4, REST, PITPNC1, MBNL1, KLHDC10, RAD21, KCTD3, BRCA1, NCAPG, FGD4, TTF2, BRIP1, CUL4B, DOCK1, CSGALNACT1,
PDE10A, GMPS, ORC5, GSK3B, INTS6, TEAD1, ROBO1, MKKS, SFXN1, BAZ1A, NUSAP1, SLC25A43, ABTB3, ZBTB20, HACD2, DAG1, DDX17, NHS, TAF2, BABAM2, DNASE2, CSPP1, NFIA, KAT6B, TANC1,
AFAP1, LARP4B, KLHL23, AMMECR1, GOT2, PLCE1, SF1, TOPBP1, ARL6IP1, CACUL1, DDB1, STAG2, MED13L, PRAG1, NFE2L1, ASPM, PRKCI, KPNB1, XRCC6, EXOG, POLR1B, SRBD1, DIAPH3, ZC3H4, ECT2,
MORC4, ANKRD26, PILRB, MSI2, KPNA3, NEB, PRICKLE2, PEMT, CHURC1, MCU, PEX13, SLC39A10, PCDH9, TFCP2, NEBL, MAPK6, SETD2, DPYD, GAPDH, ANLN, TPR, CHD9, SLC7A11, HSPD1, PARPBP,
PNN, MYL6, BLTP1, ATP2C1, CEP89, HFE, PPFIA1, MAP3K9, KAT6A, BNIP2, HERC2, POTEF, ATAD2, EP400, RPL31, TCF12, RPLP1, NARS2, SPTBN1, PRR12, JPT1, TOP6BL, MPHOSPH6, HSPE1, RBL1,
CACNA2D1, EDN1, DCBLD2, FRAS1, BUB1, UTP4, B4GALT4, FARP1, RNFT2, PRKDC, FLNA, RAD51B, PDE6D, LDAH, MYLK, CGGBP1, CLIP1, METTL5, COQ8B, SRPK2, SAE1, GLI2, KIAA0753, CYFIP1, FBXO34,
AP1S3, PLCH1, DSC3, SMAD6, MELK, MAGED1, SYNE2, PITX1, KCMF1, EGLN1, DAPK1, EIPR1, CFAP44, PTEN, NUCKS1, SLC19A1, RSL1D1, UIMC1, PHF21A, PDE4B, DTL, PARD3, TNRC6B, LYPLA1, SLC2A1,
KHDRBS1, NIPBL, RBM39, GLIS3, NBEAL1, KRT81, MCM4, DOCK5, MAP3K2, SMCHD1, FAM120A, PSMA7, XRN1, USP34, IRF2BPL, WDFY3, SENP5, SUZ12, NTHL1, GPRIN3, EMSY, POLK, NF1, RRP7A, SHLD2,
COPS3, CCDC57, GPC6, RALGPS2, LAMB1, KYNU, AVEN, PTK2, KMT2E, KSR1, BTN3A3, KIF24, NUP210, TP53BP1, RCC1, WAPL, LEMD2, PDE4D, ASCC1, MVP, FLII, BBX, SGO1, MEGF9, HJURP,
ETF1, MRPS35, RAB5A, DBF4B, CTNND1, LRP5, ELMOD3, RPS5, LCMT1, SYCP2, LARP1, AMBRA1, PSEN1, CNOT9, INTS10, SLC7A1, DLG1, PFN1, COL26A1, PIR, MAP7, AKR1C2, OGA, KNTC1, GOLGA2,
CANX, MBOAT2, ANKS1A, ATP5MJ, FOXM1, RAD9A, WDR45B, UBXN2B, SBNO1, CENPF, DDX54, BRI3BP, GPHN, MAN2A1, GALNT15, PRKAR2A, SMC4, RAD51C, KLHL15, STIL, WDR45, DENND5B, MMS22L, SLC3A2, RTN3

Down-regulated or lower (500):
SLC38A1, MTA3, TBC1D22A, TSEN2, ZFYVE16, NR4A2, ATP9B, ITGB1, FEZ2, RAB1A, EVA1C, SUGCT, RNF19A, TNFRSF10B, THRB, PTPRA, CDC42BPA, TMEM67, SMAD2, PPM1B, PPP2CB, PDE3A, PSME3IP1, GATAD2B, SRSF10,
LMNA, ELF3, PHF3, TBL1XR1, NDUFAF2, EPS8, RNASE3, PCED1B, SIPA1L1, VPS13C, ZMPSTE24, BIRC6, SLC38A2, MYADM, SETD5, RNF145, FHIT, CRTAP, CSTPP1, YWHAZ, PTPRF, PLCB1, STXBP4, IKBIP, TUBD1,
FMN1, PAFAH1B2, ANXA4, SLC25A2, ESYT2, RNF216, ATP6V0E1, PRPF40A, RPLP0, QRICH1, FMNL2, CTBP2, SND1, PPP2R2C, FAF2, SPIRE1, DUSP5, ZNF638, RPS29, GOLGA8B, FAU, MYO1D, ASH1L, MLLT3, NSD1,
LRRFIP2, KLHL42, RPS18, OPA3, KIFC3, NEK7, LPAR1, ARHGAP21, RBM47, CHGB, PAK4, FAM114A1, RNF38, GNB5, HIPK3, TM4SF1, NRG1, PTGR1, ANKIB1, NFAT5, CHD8, TENT2, TBC1D4, KIAA1958, SFTPA2,
GSPT1, CHFR, CEACAM6, TCF20, TNPO1, MFSD6, ARIH1, LHFPL2, ZNF148, NSRP1, AGPAT3, SMARCA1, RTN4, BAIAP2L1, SH3KBP1, FHL2, NR1D2, RBMX, ECPAS, DNM1, CERS6, DUSP4, RBM3, MAML3, GPRC5A,
EDEM2, IGFBP3, HM13, KCTD20, RNF170, SCAI, ATG5, LIPH, EHBP1, ITCH, DENND4C, RFX7, EEF1A1, RAB3GAP1, ZBTB38, ARHGAP26, COL4A3, COX5A, ARHGEF2, IGF2BP3, DENND4A, SQSTM1, MAP3K3, RNF138, SREBF2,
YIPF4, IER3, TPM4, CLASP2, GPX2, ARL6IP6, TRIO, OSBPL8, NQO1, GEN1, RPL18, DCAF6, ARHGEF28, SLC12A2, NRIP1, TTC28, ABHD18, PDXDC1, DNAJC11, CTSL, MUSK, UGGT1, PCNT, PPP2R3C, ANO6,
HIF1A, P4HB, PDXK, BCAS3, TFF1, SREBF1, UBE4B, SEC13, RORA, TOM1L1, SLC16A4, SLC39A11, RAB3GAP2, CMTM4, DSTN, KLHL24, CACNA1D, RSBN1L, CALR, CLASP1, JARID2, NR4A1, S100A4, RPS14, TM9SF3,
PTPRK, PLCB4, JADE3, MCTP1, ZBTB4, ALS2, YWHAQ, NSMCE2, RIOK3, CPT1A, SYT17, SET, PPCDC, NOSTRIN, SOS1, KDM5B, MYO1E, AHCYL2, RAP1B, UBE2D2, EEF1D, CTPS1, ZNRF1, GFPT1, SESTD1,
NR2F2, TRAPPC12, ITM2C, BPTF, PDE1C, ZCCHC7, CUL4A, POC1B, TGOLN2, ELMO1, TMOD3, MKLN1, PTPRS, ST6GAL2, FRMD3, ARHGAP29, STAT3, BICDL1, HLCS, PRRC2C, HIP1, DHTKD1, KIFAP3, CAPNS1, SMURF1,
PTP4A1, OCIAD1, LPGAT1, GRAMD1A, RHOQ, CLIP4, TP53, KANSL1, FAF1, RPS3, PLS3, PLEC, ABHD3, TBC1D8, OPHN1, PTPN12, ZDHHC9, SRGAP1, ADAM17, SPINT2, CLIC4, CALU, FCGBP, TACC1, VMP1,
KIF13B, MYO6, LINGO2, TMED10, LSM14A, SNX14, IRS2, SLC22A23, KMT2D, SIRT1, TRRAP, AFTPH, CLIP2, METTL16, USP53, CYSTM1, LRRK2, ABCC1, CDK17, SLC4A7, ERC2, RHEB, CXXC1, UBE2B, SLTM,
HEATR5A, DNMBP, FNDC3B, USP45, ARHGAP5, RPL13A, FBXW7, NFIB, BIN3, MYOF, ASXL2, USP36, CMTM8, EFCAB14, POLA1, GPCPD1, THSD4, TANC2, AKR1B1, MOGS, SH3D19, SLC7A6, SLCO3A1, AUTS2, SARAF,
STRN3, RIN2, MTG2, TMEM131, IARS1, RSF1, MUC5B, RAB10, ZC3H14, RBM6, AGAP1, CA12, AGR2, EPN2, SEC11A, EFNA5, RPS6KB1, AVL9, BMPR1B, PLSCR4, MFF, SYNJ2, NCOA3, TAOK1, CYP24A1,
LETMD1, WWC2, MARF1, CLU, ETV6, PLPP1, PICALM, POLG2, PROC, USP15, SDCCAG8, ARHGAP35, THSD7A, TPT1, MTHFD1L, NUFIP2, CAPN7, STIM1, HSD17B14, CNKSR3, PTGS2, NCOR1, POFUT3, DNAAF9, SPAG9,
CARD8, ARSL, FCHSD2, MYH9, XRCC5, ABCC3, USP6NL, TXN2, NGLY1, DDX5, RAB7A, RHOF, TP63, LGR4, CLOCK, NUMB, BCL2L1, PAPPA, MORF4L2, TRIM56, RALGAPA2, SHLD1, ABCE1, ERO1A, NLGN4Y,
PPP1R13B, ACACA, APP, EIF3K, ANAPC16, AKAP13, RPL15, RCOR3, ERBB3, NR3C1, GLG1, CAMKMT, OSGIN2, PHKB, RFX2, PUM2, LRMDA, PCDHB16, LLGL2, ARL15, ARHGAP32, LPP, ACTN4, VPS35, TRPC1,
ST3GAL3, ATP6AP2, GMDS, POU2F1, POLR1A, PKN1, FOXP1, TCF25, ZFP36L1, WWC1, SLC22A3, FAM171A1, AKR1B10, BLVRB, LRRC23, RNF213, EZR, FN1, CDKL5, AATF, ASPH, AFF1, EREG, TAF15, SRP54,
EXOC6B, P3H4, RHPN2, BRAF, GMCL1, DENND1B, N4BP2L2, GRAMD1B, SYNRG, PER2, SEC61A1, UNC13B, EIF4G3, RPS6, TMEM41B, FAM222B, ARF4, ELOF1, LDHA, RAP1GDS1, CXCL5, ATRN, WWTR1, CD99L2, RB1CC1,
NCOA6, TLK2, TWSG1, CP, RAB6A, ZKSCAN1, MLPH, PLA2G4A, IPO7, CNTNAP3B, ZFAND6, MDM2, PPP1R9A, SERPINE1, MEF2A, TOGARAM1, PMEPA1, TSPAN14, ALDH3A2, ENO1, ERRFI1, XIAP, EGFR, UBE2K, ANP32A
